Organism: Homo sapiens
Source: Enrichr library RNAseq Automatic GEO Signatures Human
Set type: genes differentially expressed between conditions of a GEO RNA-seq study

Up-regulated or higher (250):
JAK1, RAC1, MTRNR2L8, MED13L, RBM25, ZNF281, NIPAL2, CCAR1, C2orf69, PNISR, PPIG, FREM2, SLITRK6, DCAF6, KTN1, PHACTR2, OSMR, ANKRD12, BRD10, ZC3H13, CCDC148, ATP11C, POLR1F, NFX1, PKNOX2,
GALNT7, PHLDA1, ITCH, NBPF14, CXADR, SLC4A7, ARID4A, UBXN4, FNIP2, EIF3J, MAP9, MAP1B, TTF1, YWHAB, MECOM, ARFGEF3, SREK1, RUNDC1, GGNBP2, USP42, SACK1A, BAZ1A, RP11-631M6.2, UPF2, LRRFIP1P1,
ZNF286B, NSRP1P1, KRR1, TIAM1, STRADB, USP9X, BDKRB2, SRSF11, MTRNR2L1, BPTF, MTRNR2L10, SETD5, PRPF38B, VPS54, ZC3H6, KPNA6, RBBP6, SGO1, CARNMT1, PREX1, MTRNR2L11, AGO2, NCOR1, HSP90AA1, ERCC6L2,
RALGPS2, CELSR1, SGK3, SIX4, AMMECR1, ARID1B, ZNF75A, RPS6KA3, ZHX1, NEMF, TMCC1, YAF2, RALBP1, KIF21A, SLU7, CHD7, CADPS2, UPF3AP2, ANKRD36, DDX18, MED19, DARS1, GREB1, ANKRD20A5P, PPP1R12A,
KBTBD7, ABCC1, KIF5B, ACBD5, MTRNR2L6, MPHOSPH8, RTF1, H2BC21, BOD1L1, ARL5A, SMC4, ESF1, ATXN1, CCDC34, CLSPN, FAM133A, SIAE, WWP1, BRWD1, KIF13A, NMT1, SLC37A3, CIRSR, NBPF15, PRKAR2A,
MTRNR2L12, SLTM, METAP2, ZFP36L1, TMEM150C, NOP58, DNAJC13, SON, EPM2AIP1, ZCRB1, PGLYRP2, UBE3A, SUCO, CMIP, LARP7, NIBAN1, USP3, RAB13, NSRP1, C9orf78, NRXN3, LASP1, FAM222B, PGR, C5orf63,
MARCHF6, SMAP1, CWF19L2, ANKRD17, HMGN5, ERMP1, CHDH, RANBP2, DNAJC2, SNRPB2, CHD1, TRIM33, RP9, UPF3A, POU2F1, DDAH1, CSPP1, CAMK2G, DDX21, LRP6, ARID1A, MYO9A, FAM3C, UPF3B, FRS2,
HMGXB4, NRDE2, PSMD1, PRRC2C, GPD1L, PUDP, PTPN12, BRD4, PHF14, CWC25, PCM1, TNRC6A, KLF6, XBP1, NBPF25P, NT5C2, TFAP2A, H2AC17, ZBTB44, RDX, DZIP3, LUC7L3, MYO6, NAA15, ZNF354B,
SLC22A5, DDX46, KMT2E, SEMA3C, SEC23A, STAG3L2, KAT6B, RP11-295K3.1, PHF20L1, TNRC6C, SERPINA1, UHMK1, ATP2B1, TMTC3, LARP1, DICER1, DYNC1I2, EIF5B, RSBN1L, DAAM1, LARGE1, HIPK3, FAM133B, RP11-673C5.1, NAA16,
SBNO1, HMBOX1, RB1CC1, RALGAPA2, ARHGEF28, MAGT1, HOXC8, H4C8, AREG, PHIP, DDX55, PDZK1, ASPH, THOC2, FLNB, BAZ2B, CPT1A, MYLIP, B3GALT5, ANKRD20A11P, ASAP1, CRIM1, CELSR2, WBP4, PGM5P2

Down-regulated or lower (250):
AAMDC, ABHD17A, ACD, ADM5, ADRA2C, ADRM1, AJM1, ALDH16A1, ANXA2R, APOBEC3B, ARHGAP4, ARHGEF1, ARL6IP4, ASL, ATF5, BACC1, BAD, BOP1, BRAT1, C11orf68, C1QL1, CA5BP1, CAPN1, CARMIL2, CARS2,
CAVIN1, CCDC107, CCDC124, CCDC85B, CCT7, CD320, CDC25B, CDPF1, CEP131, CHCHD5, CLEC3A, CNPY3, CORO1A, CORO1B, CORO7, COXFA4L2, CPSF1, CROCC, CTD-2369P2.12, CXXC1, CYP4B1, DBP, DCTD, DDX54, DDX56,
DGCR6L, DHX37, DNAJC17, DNLZ, DPYSL5, ECSIT, EFEMP1, EGLN2, EIF3B, EIF3CL, EIF3G, EIF5AL1, EME1, EML3, ERI3, F12, FAM107B, FAM20C, FGD3, FIBP, FNDC10, FO538757.1, GALK1, GATA2, GDPD3,
GNB2, GPX4, GRWD1, GSTM4, GTPBP6, GYG1, HAUS7, HCFC1R1, HDDC3, HGH1, HNRNPUL1, HRH3, HSPBP1, HTRA1, IFI27L1, IFI27L2, IGFLR1, IL17RC, INAVA, INTS5, IRF2BP1, ISY1, ITGB4, JMJD4, KATNB1,
KIAA0930, L1CAM, LAGE3, LRRC45, LSM7, LY6G5C, MAD2L2, MAF1, MAP1S, MAPK3, MBOAT7, MEPCE, MIF, MRPL2, MRPL38, MRPL55, MT2A, MTG1, MTX1, MUM1, MUSTN1, MZT2A, NAA10, NAPRT, NCAPH2,
NDUFS7, NDUFS8, NELFB, NOC4L, NPRL3, NSUN5, NT5C, NTAN1, NUDT8, NUPR1, OBSL1, OGFR, OTUB1, PARVA, PAXX, PCDHGC3, PFKL, PHC2, PINK1, PKN1, PKP1, PLEKHM2, PLEKHO1, PMVK, POLD1,
POLR2E, PPAN, PPDPF, PPOX, PPP1R18, PPP2R3B, PRKCSH, PRMT7, PRR22, PRR3, PRR5, PSMB10, PSMD3, PTDSS2, PTGES2, PTPN18, PYCARD, PYCR3, PYGO2, RABEP2, RABL6, RASSF7, RBM42, RECQL4, REXO4,
RNF166, RRP8, SAMD1, SART1, SCAMP4, SELENOO, SEPTIN1, SERPINB6, SF3A2, SH3GLB2, SIGIRR, SIRT2, SLC25A10, SLC27A3, SLC27A4, SLC6A8, SLC6A9, SLCO4A1, SNRNP70, SNRPA, SORBS3, SP6, SPANXA1, SPANXA2, SPHK1,
SPSB3, STXBP1, TADA3, TAF6L, TANGO2, TARS2, TBL3, TEDC1, TELO2, THAP3, THAP7, THOC6, TMEM121, TMEM191A, TMEM214, TMEM256, TPM4, TPRA1, TRAPPC5, TRIM28, TRIM65, TSEN54, TSPAN33, TSPAN4, TTLL12,
TUBB2A, UBE2J2, UBE2M, UBL4A, UBL7, UNC93B1, UPK3B, URM1, VARS1, VGF, VPS25, VPS72, WDR18, WDR46, WRAP53, XRCC6, YIF1A, YJU2, ZFPL1, ZNF219, ZNF296, ZNF414, ZNF48, ZNF768, ZNF771

Set: Ddx54 Dynamics Damage Rna-Seq2 GSE89368 1
Study: GSE89368
